Organism: Mus musculus
Source: Enrichr library TF Perturbations Followed by Expression
Set type: genes differentially expressed after knockdown, knockout, mutation or overexpression of the named gene
Resource: http://www.ncbi.nlm.nih.gov/geo/

Up-regulated or higher (304):
Aaas, Ackr1, Ccr9, Ackr3, Adamts4, Adgre1, Adgrg5, Aif1, Angptl4, Ankrd1, Anln, Anxa8, Aoah, Apobec1, Apoc2, Apod, Apoe, Areg, Arg1, Arhgap11a, Asf1b, Atf3, Atp8b1, Aurkb, B4galt5,
B4galt6, Bcl3, Bdkrb1, Bhlhe40, Birc5, Brinp1, Bst2, C1qa, C1qb, C1qc, C3ar1, Ccdc80, Ccl17, Ccl2, Ccl22, Ccl3, Ccl7, Ccl8, Ccn1, Ccn4, Ccna2, Ccnb1, Ccnb2, Ccng1, Ccr1,
Ccr2, Ccr5, Cd109, Cd200r1, Cd68, Cd80, Cd86, Cdk1, Cdkn1a, Cemip, Cenpe, Cep55, Cers3, Cfb, Cfp, Ch25h, Chl1, Chrna7, Chsy3, Ckap2, Clca1, Clca2, Clcn5, Cldn4, Clec5a,
Col1a1, Col1a2, Col3a1, Col5a2, Col8a1, Coro2a, Cotl1, Cpxm1, Crct1, Csf2rb, CSF2RBP1, Ctsd, Ctss, Cx3cr1, Cxcl10, Cxcl13, Cxcl14, Cxcl9, Cyp7b1, Cyth4, Dbn1, Dcstamp, Ddias, Ddx60, Dhx58,
Disp2, E2f8, Eda2r, Egr1, Egr2, Eif2ak2, Eln, Emilin1, Emilin2, Enc1, Ereg, F13a1, Fam110d, Fblim1, Fcgr2b, Fcgr4, Fgf2, Fkbp5, Fn1, Folr2, Fscn1, Fst, Fstl1, Gadd45g, Gas2l3,
Gas7, Gatm, Gbp5, Rgs16, Gdf15, Gfpt2, Gjb4, Gla, Gna15, Gpnmb, Gpr176, Gpr35, Gtse1, Hal, Has2, Havcr2, Hcn1, Hexb, Hmox1, Hpgds, Ifi211, Ifi44, Ifi44l, Ifit1, Ifit3,
Igf1, Il1r2, Il1rn, Il2ra, Il6, Inhba, Irf7, Irgm1, Isg15, Itga5, Itgae, Itgam, Kdelr3, Krt18, Lair1, Lama1, Lgals1, Lgals3, Lgals3bp, Lgmn, Lhfpl2, Lif, Lilrb4a, Litaf, Lox,
Lrrc25, Ltbp2, Ly6g6c, Ly86, Mafb, Mastl, Mboat1, Medag, Mest, Mgp, Milr1, Mki67, Mlkl, Mmp12, Mmp13, Mmp14, Mmp19, Mmp3, Mmp8, Ms4a4a, Ms4a7, Msr1, MT2A, Mthfd2, Mx1,
Mx2, Ncapg2, Nek6, Nlgn2, Nnmt, Myc, Npl, Oas2, Oas3, Oasl2, Orm1, Osmr, P2ry6, P4ha3, Pappa, Phlda1, Phlda3, Pi15, Pla1a, Plac8, Plau, Plcd4, Pld4, Plekho2, Plk1,
Podn, Polr2k, Ppa1, Ppp1r13l, Prg4, Prr11, Prrg4, Psrc1, Ptafr, Ptger4, Ptges, Pgf, Rab3il1, Rap2b, Rnf213, Rsad2, Rtp4, S100a14, S100a4, SAA3P, Saa4, Sbno2, Scarb1, Selp, Serpine1,
Serpine2, Sesn2, Sfn, Sfrp1, SGO2, Spp1, Sh3bp2, Sh3pxd2b, Siglec1, Slamf9, Slc11a1, Slc19a2, Gda, Slc29a3, Slc37a2, Slc39a14, Slc4a11, Slc7a5, Lat2, Slc7a8, Snai1, Socs3, Sprr1a, Stat2, Sting1, Syt12,
Tap1, Tarm1, Tbc1d2, Tfpi2, Tgfbi, Tgm1, Thbs1, Timp1, Tlr9, Tm4sf19, Tnc, Tnfrsf10b, Tnfrsf12a, Tnfsf18, Tnfsf9, Tnip3, Tpx2, Trem2, Tspan4, Tubb6, Ube2c, Usp18, Vav1, Vcan, Vsig4,
Xaf1, Zbp1, Zranb3

Down-regulated or lower (201):
Rab6b, Maob, Krt79, Tspan18, CLCA3P, Nr2f6, Cst8, Plce1, Atp6v1b1, Prmt8, Sema3a, Bmp6, Tacr1, Bambi, Dapk2, Glycam1, Fgf1, Acoxl, Lypd2, Stmn2, Slco4c1, Hilpda, Ms4a1, Agmo, Mir568,
Ptgfr, Lama3, Limch1, Tmem132d, Gstm1, Slc16a11, Nr1d1, Nav2, Cadm1, Akap5, Npw, Irs1, Fibin, Mcc, Map3k20, Lrat, Kcnj13, Edn3, Phactr1, Mme, Ednrb, Tmem100, Rnf186, Slc38a4, Cdh16,
Rasgrf2, Fmo5, Fcmr, Adcy8, Nrn1, Chad, Arhgef38, Rmdn2, Tstd2, Slc6a4, St6galnac3, Nr3c2, Olfml2a, Bmpr1b, Tcf21, Abca5, Lrrc26, Tmem45b, Colq, Chrdl1, Kcna2, Ldhb, Slc5a12, Tmeff2, Ablim3,
Rgs13, Inmt, Scgb3a1, Fabp1, Colgalt2, Epm2a, Muc5ac, Slc10a5, Tppp3, Pde8b, Itprid1, Pla2g2d, Hmgcs2, Cdh13, Kcnk2, Fgfr4, Lgi3, Ociad2, Ppbp, Bcan, Ar, Tst, Atp6v1c2, Cytl1, Myh7,
Cxcr5, Tppp, Tinag, Ecm2, Ogn, Bank1, Gp2, Mmp15, Tceal1, Ace2, Tnni3, Pigr, Igkc, Faim2, Igfbp3, Scube2, Acss1, Tff2, Tfcp2l1, Serpinb10, Slc19a3, Mb, Cyp39a1, COX8BP, Bex1,
Itih4, Aass, Tbata, Tspan15, Slc38a5, Smad9, Pon1, Slc4a1, Alas2, Rnf144a, Gmnc, Hykk, Cped1, Abi3bp, Vnn3, Dpep1, Tbc1d30, Apln, Lrp3, Gria1, Hopx, Klf15, Slc4a5, Glp1r, Nckap5,
S100g, Thbs3, Cavin2, Fam124b, Cyp1a1, Vipr2, Cnksr2, Irx2, Ppp1r14c, Myl7, Rasgrp3, Scn3a, Pcolce2, Fmo3, Ighg3, Itga8, Muc5b, Fbxl13, Adra1a, Met, Glb1l3, Cdkl5, Itih5, Pof1b, ADGRE4P,
Pglyrp1, Cd79b, Ltbp4, Ppil6, Naaladl2, Aldh6a1, Mamdc2, Rtkn2, Bex4, Atp7b, Myl4, Cpm, Tspan12, Calcoco1, Cftr, Myct1, Npr3, Lepr, Pla2g1b, Igfbp6, Cox7a1, Tril, Scgb1c1, Fgfr2, Reps2,
Aplnr

Set: FOSL1 KO MOUSE GSE43695 CREEDSID GENE 2301
Study: GSE43695
